Organism: Homo sapiens
Source: Harmonizome dataset Tahoe Therapeutics Tahoe 100M Perturbation Atlas
Set type: drug perturbation
Association: gene-drug perturbation associations by differential expression of gene following drug perturbation
Measurement: gene expression by RNA-seq

Increased expression (100):
MT2A, VEGFA, COL6A3, EEF2, ZC3HAV1, FN1, SERPINE1, PDIA6, PSD3, IL6, TMSB10, PKM, PTMA, RPL23, AKAP12, CDH13, COL5A1, IGF2, B2M, EEF1A1, VEGFC, FTH1, ACTG1, UBR5, POTEF,
METTL15, KCNE4, ITGA2, RPS19, LOC102724023, HSP90AA1, RPL12, SF3B1, ZMIZ1, RPLP2, PABPC1, PARD3, NAP1L1, SRRM2, NCOR2, ATP1A4, RPS8, ANLN, LOXL2, MPRIP, ASXL1, IRF2BP2, IGFBP7, F3, SYNE2,
ITGB1, AKT3, GSE1, ZFHX3, SERF2, FNDC3A, MAP1B, TGFB1, CKAP5, COL1A1, RPL9, SYNPO, CST3, RPS3, MAP2K1, BAZ2A, TENM3, MYH9, ARRDC3, RANBP2, SPOCK1, DEK, PTPRF, MDM2, RPS13,
VPS72, MSN, SRSF4, PABPN1, RBPJ, CORO1C, MKI67, ADAM9, MCFD2, FMNL2, PSMA7, PICALM, STC2, PLOD1, CKAP4, HNRNPU, HNRNPA1, SMC3, ATP11A, ARID1A, TIMP3, RO60, P4HB, BNIP3, TNS3

Decreased expression (100):
- HSPA5 (heat shock protein family A (Hsp70) member 5)
- RABGEF1 (RAB guanine nucleotide exchange factor 1)
- AKAP9 (A-kinase anchoring protein 9)
- SOD2 (superoxide dismutase 2)
- HSP90B1 (heat shock protein 90 beta family member 1)
- CALU (calumenin)
- CANX (calnexin)
- PRELID2 (PRELI domain containing 2)
- KCNMA1 (potassium calcium-activated channel subfamily M alpha 1)
- GAPDH (glyceraldehyde-3-phosphate dehydrogenase)
- COL1A2 (collagen type I alpha 2 chain)
- SEPTIN7 (septin 7)
- GBE1 (1,4-alpha-glucan branching enzyme 1)
- KANSL1 (KAT8 regulatory NSL complex subunit 1)
- TRA2A (transformer 2 alpha homolog)
- AP3B1 (adaptor related protein complex 3 subunit beta 1)
- VCL (vinculin)
- RAB1A (RAB1A, member RAS oncogene family)
- MMAB (metabolism of cobalamin associated B)
- HYCC1 (hyccin PI4KA lipid kinase complex subunit 1)
- AHNAK (AHNAK nucleoprotein)
- DPYD (dihydropyrimidine dehydrogenase)
- SRP54 (signal recognition particle 54)
- GLIS3 (GLIS family zinc finger 3)
- PLOD2 (procollagen-lysine,2-oxoglutarate 5-dioxygenase 2)
- UBE2H (ubiquitin conjugating enzyme E2 H)
- FNDC3B (fibronectin type III domain containing 3B)
- AVL9 (AVL9 cell migration associated)
- SEPTIN2 (septin 2)
- MARCHF6 (membrane associated ring-CH-type finger 6)
- GNAS (GNAS complex locus)
- RTN4 (reticulon 4)
- AUTS2 (activator of transcription and developmental regulator AUTS2)
- LUC7L2 (LUC7 like 2, pre-mRNA splicing factor)
- SEC31A (SEC31 homolog A, COPII component)
- ERO1A (endoplasmic reticulum oxidoreductase 1 alpha)
- GNAI3 (G protein subunit alpha i3)
- ARID4B (AT-rich interaction domain 4B)
- TAX1BP1 (Tax1 binding protein 1)
- WASF2 (WASP family member 2)
- SLC16A1 (solute carrier family 16 member 1)
- ROBO1 (roundabout guidance receptor 1)
- NOP58 (NOP58 ribonucleoprotein)
- ERRFI1 (ERBB receptor feedback inhibitor 1)
- SMC5 (structural maintenance of chromosomes 5)
- TENT5A (terminal nucleotidyltransferase 5A)
- RUNX1 (RUNX family transcription factor 1)
- CSNK1A1 (casein kinase 1 alpha 1)
- MARCHF7 (membrane associated ring-CH-type finger 7)
- SCFD1 (sec1 family domain containing 1)
- IL6ST (interleukin 6 cytokine family signal transducer)
- TPM4 (tropomyosin 4)
- UBE2D3 (ubiquitin conjugating enzyme E2 D3)
- GOLGA4 (golgin A4)
- UBC (ubiquitin C)
- RAB2A (RAB2A, member RAS oncogene family)
- CFDP1 (chromatin remodeling protein CFDP1)
- HM13 (histocompatibility minor 13)
- YWHAZ (tyrosine 3-monooxygenase/tryptophan 5-monooxygenase activation protein zeta)
- PAG1 (phosphoprotein membrane anchor with glycosphingolipid microdomains 1)
- H3-3B (H3.3 histone B)
- GFPT1 (glutamine--fructose-6-phosphate transaminase 1)
- MBD5 (methyl-CpG binding domain protein 5)
- MYSM1 (Myb like, SWIRM and MPN domains 1)
- EPAS1 (endothelial PAS domain protein 1)
- NIPBL (NIPBL cohesin loading factor)
- ELL2 (elongation factor for RNA polymerase II 2)
- ANKHD1 (ankyrin repeat and KH domain containing 1)
- ZBTB20 (zinc finger and BTB domain containing 20)
- KLHDC10 (kelch domain containing 10)
- TAS2R14 (taste 2 receptor member 14)
- KDM5B (lysine demethylase 5B)
- SDC4 (syndecan 4)
- PRRC1 (proline rich coiled-coil 1)
- ANO6 (anoctamin 6)
- MTREX (Mtr4 exosome RNA helicase)
- SFXN1 (sideroflexin 1)
- IMMP2L (inner mitochondrial membrane peptidase subunit 2)
- EIF1 (eukaryotic translation initiation factor 1)
- ABCA1 (ATP binding cassette subfamily A member 1)
- TARS1 (threonyl-tRNA synthetase 1)
- IFRD1 (interferon related developmental regulator 1)
- TGFBI (transforming growth factor beta induced)
- GPCPD1 (glycerophosphocholine phosphodiesterase 1)
- SSBP2 (single stranded DNA binding protein 2)
- ERBIN (erbb2 interacting protein)
- TNPO3 (transportin 3)
- HLA-C (major histocompatibility complex, class I, C)
- HOOK2 (hook microtubule tethering protein 2)
- SLC2A3 (solute carrier family 2 member 3)
- MON2 (MON2 regulator of endosome-to-Golgi trafficking)
- CIRSR (corepressor of RBPJ and splicing regulator)
- LMAN1 (lectin, mannose binding 1)
- SKIC3 (SKI3 subunit of superkiller complex)
- SKAP2 (src kinase associated phosphoprotein 2)
- SLC8A1 (solute carrier family 8 member A1)
- GARS1 (glycyl-tRNA synthetase 1)
- TBC1D23 (TBC1 domain family member 23)
- MARCKS (myristoylated alanine rich protein kinase C substrate)
- FAM13A (family with sequence similarity 13 member A)

Set: Cilostazol_SW 1088
Cilostazol perturbation in SW 1088 cell line (Tahoe Therapeutics)
